# hepatitis C DOID-1883 human GSE20948 sample 600

Organism: Homo sapiens
Source: Enrichr library Disease Perturbations from GEO
Set type: genes differentially expressed in disease samples or models against controls
Resource: http://www.ncbi.nlm.nih.gov/geo/

Up-regulated or higher (293):
A1CF, AARS1, ABCB1, ABCE1, ACSL3, ADRM1, ADSL, AGT, AHR, AIMP2, AJUBA, AMBP, AMD1, AMIGO2, ANP32B, APOB, APOE, AREG, ARL5B, ARL8B, ARMCX6, ASGR2, ASNS, ATF3, ATF4,
ATIC, ATP6V1B2, BCAT1, BOD1, BZW1, C1QBP, C3, C5, CARS1, CBS, CCNH, CCT7, CDC42EP1, CDK4, CDV3, CEBPB, CEBPG, CERS2, CHAC1, CHCHD2, CHTOP, CLDN1, CLGN, CLIC1, CLIC4,
CNBP, COMMD3, CPSF7, CSNK2B, CTH, CXCL5, CXCL8, CYP1A1, DANCR, DAP3, DDIT4, DDX21, DDX39B, DHX15, DKC1, DLD, DPF2, DSP, DTX3L, DUSP1, DYNC1LI1, EDF1, EEF1A1, EEF1A1P9, EEF1B2,
EEF1G, EIF1, EIF1B, EIF2S2, EIF2S3, EIF3D, EIF3E, EIF4EBP1, EIF6, EMG1, ENO1, EPRS1, ERP29, ETFA, FAM168B, FBL, FGA, FGB, FGG, FGL1, FNDC3B, FZD5, GABARAP, GADD45A, GAPDH,
GARS1, GAS5, GCH1, GDF15, GDI2, GJA1, GMFB, GOT1, GYG1, H1-0, H2AZ1, H3-3B, HAX1, HINT2, HMGN2, HSPA9, IARS1, IARS2, IMPDH2, INHBE, INPP1, IRF9, IRS2, JAG1, KARS1,
KLF10, KLF6, KRT18, LAMB1, LAPTM4B, LEPROTL1, LONP1, LRRC42, LSM4, LTAP1, MAFF, MAL2, MAN1A1, MAP1LC3B, MAPK1IP1L, MARS1, MCM2, MGME1, MMADHC, MOB4, MRFAP1L1, MRPL15, MRPL37, MRPS35, MTHFD2,
MTUS1, MYC, NAA50, NARS1, NDUFV1, NELFE, NEU1, NFIL3, NFKBIZ, NMD3, NME1, NNMT, NOAZFP, NOL11, NONO, NOP53, NOP58, NPM1, NUP35, NUP37, ODC1, PABPC1, PCK2, PDCD10, PHGDH,
PHLDA1, PKDCC, PLIN2, PLPP3, PNRC2, PPA1, PPP1CA, PPP1R15A, PQBP1, PROSER2, PRR13, PSAT1, PSMD14, PTGES3, QNG1, RAB10, RAB6C, RAB8B, RAC1, RACK1, RAE1, RAP1B, RBM4, RCN1, RHOB,
RPF2, RPL10A, RPL12, RPL13, RPL13A, RPL13AP6, RPL17, RPL18AP3, RPL19, RPL24, RPL3, RPL32, RPL5, RPL8, RPL9, RPLP0, RPLP0P6, RPS12, RPS2, RPS3, RPS3A, RPS4X, RPS5, RPS6, RPS8,
RPSA, RRAGC, RSL24D1, RSRC2, S100P, SAE1, SARS1, SBDS, SCRN1, SERBP1, SERPINE1, SERTAD2, SESN2, SHMT2, SINHCAF, SLC1A5, SLC38A1, SLC38A2, SLC3A2, SLC43A1, SLC7A1, SLC7A11, SLC7A2, SLC7A5, SNHG1,
SNHG15, SNHG32, SNHG8, SNRPB, SPCS2P4, SPINK1, STBD1, STC2, STOM, STX3, TAF9, TARS1, TES, TFRC, TIMCC, TIMM10, TIPARP, TMX2, TNFRSF12A, TOMM20, TPT1, TRIB3, TRMT5, TXNDC9, TXNIP,
UBC, USP1, VCAN, VDAC2, VTN, WARS1, WDR72, XBP1, XPOT, XRCC6, YARS1, YBX1, YTHDF2, YWHAZ, ZCCHC8, ZFAND2A, ZFAS1, ZNF146

Down-regulated or lower (307):
ABHD17A, ACAT2, ACLY, ACTB, ACTG1, ACTN4, ADD1, ADI1, AKR1B10, ALDOA, ANAPC4, ANXA4, ANXA5, AP1M2, ARL6IP1, ARPC1B, ATP5F1C, ATP5MF, ATP5MK, ATP6V0E1, B3GNT1, BAMBI, BEX3, BZW2, CAP1,
CAPNS1, CAPZB, CAVIN1, CCNB1, CCND1, CCT8, CD24, CDC42, CDK2AP1, CDKN3, CEBPA, CEMIP2, CFL1, CIB1, CKB, CKS2, CLDN6, CLTB, CNN2, COL2A1, COX6B1, COX6C, COX7A2, COX7C, COX8A,
COXFA4, CSRP1, CSRP2, CTPS1, CTSE, CYP51A1, DAD1, DAG1, DBI, DHCR7, DKK1, DNAJA1, DSTN, DYNLL1, EBP, EEF2, EIF4A1, EIF5, EMP3, ERH, FABP5, FDFT1, FDPS, G6PD, GLA,
GLO1, GLRX, GLUD1, GMNN, GPX1, GPX2, GPX3, GRHPR, GSTM3, GSTP1, GTF2IP1, H2BC12, H2BC12L, H2BC5, H2BC6, H3P6, HACD2, HACD3, HDAC1, HDGF, HEBP1, HMGCR, HMGCS1, HMGN1, HMGN3,
HNRNPA3, HNRNPAB, HSP90AA1, HSPA1A, HSPA1B, HSPA2, HSPA5, HSPA8, HSPE1, HSPH1, ID1, ID2, ID3, IDI1, IFT25, IMP3, ITGAE, ITGAV, ITM2B, JPT1, KDELR2, KDM2A, KIAA1191, KPNA2, KRT8,
LAMC1, LDHA, LGALS3, LRRC8A, MAPK6, MARCKSL1, MCM6, ME1, MGST3, MIR1244-3, MLLT11, MRPL3, MRPL51, MRPS24, MSMO1, MT-ND2, MT-ND3, MT1E, MT1F, MT1HL1, MT1X, MT2A, MYH9, MYL12A, MYL12B,
MYL6, MYL9, NCF2, NDRG1, NDUFAB1, NDUFB4, NDUFC2, NFKBIA, NHP2, NIPSNAP1, NMB, NPPB, NPTN, NQO1, NXN, OAT, OLFML3, OST4, PCNA, PCYOX1, PDLIM1, PEBP1, PEG10, PFDN5, PFKFB3,
PFN1, PGAM1, PIR, PKM, PLS3, POMP, PON2, PPIB, PPP1CC, PRDX1, PRPF19, PRSS23, PSMA1, PSMA4, PSMB3, PSMC1, PSMC6, PSMD1, PSMD2, PSMD3, PTDSS1, PTGR1, PTMA, PTMAP5, PTTG1,
PTTG1IP, QARS, QPRT, RAB13, RAB5C, RAN, RHOD, RNPS1, RPL11, RPL14, RPL15, RPL21, RPL22, RPL23A, RPL27, RPL36AL, RPL37A, RPL39, RPL4, RPS15A, RPS21, RPS25, RPS26, RPS27, RPS28,
RPS29, RPS6KA3, RPS7, RRM2, RTL8C, RTN4, S100A10, SACK1D, SDC4, SEC61B, SELENOS, SELENOW, SEM1, SGK1, SH3BGRL3, SH3KBP1, SKP1, SKP2, SLBP, SLC25A1, SLC40A1, SNAPIN, SNHG6, SNRNP25, SNRPA,
SNRPD2, SNRPD3, SNX7, SOD1, SPP1, SRP14, SRSF2, SRXN1, SSR2, ST13, STAU1, STRA13, SUB1, SURF4, TACC3, TAGLN, TAGLN2, TAX1BP3, TCAF1, TCEAL9, TGFBI, TM2D2, TMA7, TMEM141, TMEM14A,
TMEM258, TMEM50A, TMEM97, TMSB10, TMSB4X, TNFRSF21, TPM1, TRMT112, TUBA1C, TUBB, TUBB2B, TUBB3, TUBB4B, TUBB6, TXN, TXNDC5, UBA52, UBD, UBE2V1, UCA1, UCP2, UGDH, UQCRFS1, UQCRH, UQCRQ,
VAMP3, VCP, VDAC1, VDAC3, VIM, WFS1, YWHAG

Study: GSE20948
